Organism: Homo sapiens
Source: Enrichr library LINCS L1000 Chem Pert Consensus Sigs
Set type: genes differentially expressed after treatment with a drug or compound
Resource: https://maayanlab.cloud/sigcom-lincs/#/Download

Up-regulated or higher (241):
ACADSB, ADK, AEBP1, AFM, AKR7A3, ANG, ANO1, APOC3, ARHGEF40, ASNS, ASPSCR1, ASS1, ATF5, AURKA, AURKB, B9D1, BCHE, BCLAF1, BIRC5, BRCA1, BUB1, C2CD2, CALB1, CBLB, CBR3,
CBS, CCNB2, CDC20, CDC25B, CDCA3, CDCA4, CENPF, CFAP298, CH25H, CHD1, CHMP6, CIRBP, CLGN, CLIC4, CNOT7, COBLL1, COL16A1, COL2A1, COL9A3, COMP, COQ8A, CPS1, CRLF1, CTH, CXCL12,
CYP2C8, DDIT4, DEPTOR, DHCR24, DHCR7, DLGAP5, DMAC2L, DMD, DNAJC12, DPT, DSG1, DTL, E2F2, ECI1, EGR1, EIF4EBP1, EIF5B, ELN, EMP2, EPB41L4B, ERBB3, ERI2, ESR1, ETNK2, F9,
FABP1, FBXO11, FGG, FKBP11, FPGS, GAS1, GATM, GINS2, GLS2, GOT2, GPM6B, GSTA1, HEATR1, HEPH, HERPUD1, HMGB2, HMGCS1, HMMR, HNRNPA3, HNRNPD, HNRNPR, HNRNPU, HOXC10, HOXC6, IFITM1,
IGFBP3, INHBE, INSIG1, IRX5, ISLR, ITGBL1, JCHAIN, KIAA0753, KIF14, KIF20A, L1TD1, LANCL1, LONP1, LRIG1, LRRC15, LZTFL1, MACROD1, MAD1L1, MAGEA1, MAGEA12, MAGEA3, MAGEA6, MCM7, METRN, MFAP2,
MFAP4, MNS1, MOCOS, MRPS30, MRTFB, MTHFD2, MYH10, NAT1, NAV2, NCOR2, NDE1, NEK2, NES, NFATC3, NFE2L1, NOLC1, NPR3, NR2F6, NREP, NUP85, NUP93, OLFML2B, OXA1L, PAH, PAK1,
PBK, PCK1, PCK2, PCM1, PCSK6, PDE3B, PEBP1, PEG10, PFAS, PHGDH, PIMREG, PLK1, PLP1, PLXND1, POGLUT2, POU2AF1, PRDX2, PRIM1, PRPS2, PSAT1, PSMD11, PTP4A3, PTPRD, PTPRZ1, PXMP2,
PYCR1, QPRT, RASA4, RBM6, RBPMS, REXO5, RFC5, RNASEH2A, RPA3, RPL10, RPS4Y1, RRS1, SCGB1A1, SCUBE2, SDC1, SEPHS1, SERPINA6, SETBP1, SHMT2, SIAH2, SIGMAR1, SIRT3, SLC12A2, SLC19A2, SLC1A4,
SLC25A46, SLC27A2, SLC2A10, SLC38A1, SLIT2, SMAD1, SORBS1, SPC25, SRM, SRSF1, SRSF7, SULT2A1, TACC3, TCEA1, TCF4, TCF7L1, TCFL5, TCOF1, TENT5A, TFDP1, TFF1, TGFBI, THAP11, THBS2, TJP3,
TMPO, TMT1A, TNNT1, TP53BP1, TPX2, TTC3, TWIST1, TYRP1, UGT2B17, USP1, USP13, VASH2, XPNPEP1, XPOT, ZC3H13, ZMYND8

Down-regulated or lower (244):
TDP2, CLDN10, APOC1, RIOK3, ITGB2, CDCP1, DRAM1, MAOA, PLAAT4, CLEC2B, LCN2, NTAN1, NDP, TNFSF10, B3GNT2, GGT1, HOPX, MT3, G6PD, PHLDA2, CCL20, IER3, MLLT3, ADM, KRT23,
RECK, CXCL9, CXCL10, CHST2, KLF10, ARL6IP5, ALOX5AP, C3, PTPRM, RGCC, ABCA1, CD59, RARRES1, BEX1, FKBP4, PTPRE, TMBIM1, NKX3-1, P2RY13, IDO1, C1QA, APLP2, TM4SF1, GBP1, FRZB,
MMP12, ZFP36, RNF19B, NDRG1, SPARCL1, TSPAN12, CCL2, ITM2A, HDAC9, MS4A4A, DNAJA1, CHMP5, CD52, ADAM9, GEM, FGR, LRP12, CA2, DYNLT1, A2M, TPST2, AKR1B1, NQO1, HNMT, PRKACB,
KYNU, FTH1, SCPEP1, OPN3, HSPB8, WFDC2, ADAMDEC1, PCSK1N, TSPAN8, ZNF274, CYBB, SESN1, SPINT2, FZD7, CXCL11, SLC7A7, GBP2, ITGA3, SLC35G2, ETV5, MICB, PTN, ABCG2, REG1A, OXTR,
GPX3, CD83, CTSS, ATP2C1, GABARAPL1, SLC35F2, ITGAM, FABP7, GABRP, TRIM16, ENC1, CD48, TMEM35A, TMOD1, COXFA4L2, CAMK2N1, STX12, CTSB, RASSF2, FCER1G, TGM2, PMP22, ATP10D, RASSF4, CSF1,
NFIL3, CCL4, MNDA, PLA2G4A, UBE2L6, CXADR, JAG1, S100A8, CD14, CLDND1, HSD17B11, EGR2, ARHGEF3, GIMAP6, TMEM14B, CD300A, F2RL1, STX3, VNN1, XCL1, PINLYP, NT5E, CPM, CA12, CHI3L1,
SLC1A1, TXNRD1, SLC4A4, GNLY, CCL8, SELL, MAFF, SLC9A6, GADD45A, TDRD7, LXN, GZMA, HBEGF, MKNK1, TAGLN3, NRIP1, CXCL8, NEFH, EMC3, C1QB, EHF, LGMN, PLA2G15, IL18, MT1M,
RGS10, GLRX, GIMAP4, TMEM158, IL32, MMP9, CD44, SPART, CGRRF1, GNG11, ALDH1A1, ACTR2, SOD2, KLK3, CANT1, EMP1, DEPP1, NFKBIA, GMPR, AMPD3, PIK3CA, ELK3, PRSS23, BNIP3, B4GALT5,
HHEX, S100A9, SOX9, BEX4, TUBA4A, PLEK, CCL5, SAT1, MOAP1, IER5, IGSF6, ABHD6, SPINK2, CD9, PI3, CDA, RIT1, DNAJB4, LGALS2, SIRPA, PTX3, FOLR1, TNFAIP3, AMIGO2, TNFAIP6,
PLAUR, GCLM, MMP7, LGALS1, TXN, SCG2, LTF, IRF1, PDZK1IP1, SNX6, TMED3, ANXA4, EPHA2, CRYAB, IL15, TGFA, GRB7, QPCT, GSDME

Gene list: Erastin
